# 4EGI-1_LoVo

Organism: Homo sapiens
Source: Harmonizome dataset Tahoe Therapeutics Tahoe 100M Perturbation Atlas
Set type: drug perturbation
Association: gene-drug perturbation associations by differential expression of gene following drug perturbation
Measurement: gene expression by RNA-seq

4EGI-1 perturbation in LoVo cell line (Tahoe Therapeutics)

Increased expression (100):
- PABPC1 (poly(A) binding protein cytoplasmic 1)
- EEF2 (eukaryotic translation elongation factor 2)
- FAT1 (FAT atypical cadherin 1)
- EPS8 (EGFR pathway substrate 8, signaling adaptor)
- LMO7 (LIM domain 7)
- ITGA2 (integrin subunit alpha 2)
- PTPRR (protein tyrosine phosphatase receptor type R)
- HSP90B1 (heat shock protein 90 beta family member 1)
- EGFR (epidermal growth factor receptor)
- BACE2 (beta-secretase 2)
- GFPT1 (glutamine--fructose-6-phosphate transaminase 1)
- SLC7A11 (solute carrier family 7 member 11)
- VPS13C (vacuolar protein sorting 13 homolog C)
- RPL3 (ribosomal protein L3)
- AKAP9 (A-kinase anchoring protein 9)
- HNRNPA1 (heterogeneous nuclear ribonucleoprotein A1)
- CEMIP (cell migration inducing hyaluronidase 1)
- MDM2 (MDM2 proto-oncogene)
- DSCAM (DS cell adhesion molecule)
- TXNRD1 (thioredoxin reductase 1)
- HIVEP2 (HIVEP zinc finger 2)
- GCNT3 (glucosaminyl (N-acetyl) transferase 3, mucin type)
- FOXP1 (forkhead box P1)
- NPM1 (nucleophosmin 1)
- EEF1A1 (eukaryotic translation elongation factor 1 alpha 1)
- CCSER1 (coiled-coil serine rich protein 1)
- GOLGA4 (golgin A4)
- SLTM (SAFB like transcription modulator)
- PCBP2 (poly(rC) binding protein 2)
- SHROOM3 (shroom family member 3)
- EXT1 (exostosin glycosyltransferase 1)
- COPA (coat protein complex I subunit alpha)
- PPFIBP1 (PPFIB scaffold protein 1)
- KCNK1 (potassium two pore domain channel subfamily K member 1)
- ZNF292 (zinc finger protein 292)
- JMY (junction mediating and regulatory protein, p53 cofactor)
- SAMD5 (sterile alpha motif domain containing 5)
- LGR5 (leucine rich repeat containing G protein-coupled receptor 5)
- DST (dystonin)
- HSPA8 (heat shock protein family A (Hsp70) member 8)
- SFPQ (splicing factor proline and glutamine rich)
- BTBD9 (BTB domain containing 9)
- EIF4B (eukaryotic translation initiation factor 4B)
- TNFAIP8 (TNF alpha induced protein 8)
- KMT2C (lysine methyltransferase 2C)
- UTRN (utrophin)
- TCF12 (transcription factor 12)
- PTPRG (protein tyrosine phosphatase receptor type G)
- GARS1 (glycyl-tRNA synthetase 1)
- CADPS2 (calcium dependent secretion activator 2)
- SEC31A (SEC31 homolog A, COPII component)
- RFX3 (regulatory factor X3)
- RNF145 (ring finger protein 145)
- TBL1XR1 (TBL1X/Y related 1)
- ASPH (aspartate beta-hydroxylase)
- TBC1D15 (TBC1 domain family member 15)
- UBN2 (ubinuclein 2)
- FTH1 (ferritin heavy chain 1)
- NOS1AP (nitric oxide synthase 1 adaptor protein)
- LGALS12 (galectin 12)
- ZNF638 (zinc finger protein 638)
- ATXN1 (ataxin 1)
- TMF1 (TATA element modulatory factor 1)
- RPS18 (ribosomal protein S18)
- SMCHD1 (structural maintenance of chromosomes flexible hinge domain containing 1)
- NFAT5 (nuclear factor of activated T cells 5)
- ERBIN (erbb2 interacting protein)
- UBA6 (ubiquitin like modifier activating enzyme 6)
- TBC1D5 (TBC1 domain family member 5)
- ITPRID2 (ITPR interacting domain containing 2)
- KTN1 (kinectin 1)
- SNX9 (sorting nexin 9)
- HERC1 (HECT and RLD domain containing E3 ubiquitin protein ligase family member 1)
- FNIP1 (folliculin interacting protein 1)
- LRBA (LPS responsive beige-like anchor protein)
- CTNNA1 (catenin alpha 1)
- FBXL17 (F-box and leucine rich repeat protein 17)
- ZFC3H1 (zinc finger C3H1-type containing)
- MAP3K5 (mitogen-activated protein kinase kinase kinase 5)
- PCM1 (pericentriolar material 1)
- SPON1 (spondin 1)
- MON2 (MON2 regulator of endosome-to-Golgi trafficking)
- BBS9 (Bardet-Biedl syndrome 9)
- TTC3 (tetratricopeptide repeat domain 3)
- MACF1 (microtubule actin crosslinking factor 1)
- TMED2 (transmembrane p24 trafficking protein 2)
- CCPG1 (cell cycle progression 1)
- COG5 (component of oligomeric golgi complex 5)
- NEBL (nebulette)
- CARD16 (caspase recruitment domain family member 16)
- MLEC (malectin)
- PTEN (phosphatase and tensin homolog)
- ZBTB20 (zinc finger and BTB domain containing 20)
- RBPJ (recombination signal binding protein for immunoglobulin kappa J region)
- PICALM (phosphatidylinositol binding clathrin assembly protein)
- PAN3 (poly(A) specific ribonuclease subunit PAN3)
- LRCH1 (leucine rich repeats and calponin homology domain containing 1)
- RB1CC1 (RB1 inducible coiled-coil 1)
- RAB6A (RAB6A, member RAS oncogene family)
- GULP1 (GULP PTB domain containing engulfment adaptor 1)

Decreased expression (100):
- TPT1 (tumor protein, translationally-controlled 1)
- RPLP1 (ribosomal protein lateral stalk subunit P1)
- TMSB10 (thymosin beta 10)
- CD55 (CD55 molecule (Cromer blood group))
- ANXA2 (annexin A2)
- IL1RAPL1 (interleukin 1 receptor accessory protein like 1)
- RPL37A (ribosomal protein L37a)
- RPL35A (ribosomal protein L35a)
- RPL34 (ribosomal protein L34)
- GAPDH (glyceraldehyde-3-phosphate dehydrogenase)
- PDE4D (phosphodiesterase 4D)
- HLA-B (major histocompatibility complex, class I, B)
- RPLP2 (ribosomal protein lateral stalk subunit P2)
- RPS12 (ribosomal protein S12)
- RPS6 (ribosomal protein S6)
- PTMA (prothymosin alpha)
- HSP90AA1 (heat shock protein 90 alpha family class A member 1)
- RPS19 (ribosomal protein S19)
- FLNB (filamin B)
- RPS8 (ribosomal protein S8)
- RPL26 (ribosomal protein L26)
- THSD4 (thrombospondin type 1 domain containing 4)
- RPL31 (ribosomal protein L31)
- RPS24 (ribosomal protein S24)
- GMDS (GDP-mannose 4,6-dehydratase)
- RPS25 (ribosomal protein S25)
- RPS23 (ribosomal protein S23)
- IFI6 (interferon alpha inducible protein 6)
- RIGI (RNA sensor RIG-I)
- RPL9 (ribosomal protein L9)
- RPS27A (ribosomal protein S27a)
- MSI2 (musashi RNA binding protein 2)
- LRRFIP1 (LRR binding FLII interacting protein 1)
- RPS29 (ribosomal protein S29)
- ACTN4 (actinin alpha 4)
- LAMB3 (laminin subunit beta 3)
- STAT1 (signal transducer and activator of transcription 1)
- ZSWIM6 (zinc finger SWIM-type containing 6)
- RPL11 (ribosomal protein L11)
- SERPINB5 (serpin family B member 5)
- F3 (coagulation factor III, tissue factor)
- RPL36 (ribosomal protein L36)
- RPS21 (ribosomal protein S21)
- ZC3HAV1 (zinc finger CCCH-type containing, antiviral 1)
- NPSR1 (neuropeptide S receptor 1)
- RPL19 (ribosomal protein L19)
- HSPA5 (heat shock protein family A (Hsp70) member 5)
- RPS17 (ribosomal protein S17)
- ACTG1 (actin gamma 1)
- RPL37 (ribosomal protein L37)
- AOPEP (aminopeptidase O (putative))
- INTS6 (integrator complex subunit 6)
- RPL12 (ribosomal protein L12)
- LAMA4 (laminin subunit alpha 4)
- MCU (mitochondrial calcium uniporter)
- RPS13 (ribosomal protein S13)
- HNRNPA2B1 (heterogeneous nuclear ribonucleoprotein A2/B1)
- VCL (vinculin)
- RPS16 (ribosomal protein S16)
- GPRC5A (G protein-coupled receptor class C group 5 member A)
- RPL30 (ribosomal protein L30)
- MYH14 (myosin heavy chain 14)
- RPS3 (ribosomal protein S3)
- SP100 (SP100 nuclear body protein)
- SLCO1B3-SLCO1B7 (SLCO1B3-SLCO1B7 readthrough)
- DSG3 (desmoglein 3)
- RPS11 (ribosomal protein S11)
- PALLD (palladin, cytoskeletal associated protein)
- CEACAM5 (CEA cell adhesion molecule 5)
- CALM1 (calmodulin 1)
- PKM (pyruvate kinase M1/2)
- PIK3AP1 (phosphoinositide-3-kinase adaptor protein 1)
- RPL23 (ribosomal protein L23)
- FBXO11 (F-box protein 11)
- RPS15 (ribosomal protein S15)
- RBM25 (RNA binding motif protein 25)
- PSD3 (pleckstrin and Sec7 domain containing 3)
- RPL36A (ribosomal protein L36a)
- RPS5 (ribosomal protein S5)
- RPL38 (ribosomal protein L38)
- RPL28 (ribosomal protein L28)
- PELI1 (pellino E3 ubiquitin protein ligase 1)
- PARP14 (poly(ADP-ribose) polymerase family member 14)
- NT5C2 (5'-nucleotidase, cytosolic II)
- PERP (p53 apoptosis effector related to PMP22)
- DNAJA1 (DnaJ heat shock protein family (Hsp40) member A1)
- C6orf132 (chromosome 6 open reading frame 132)
- HLA-A (major histocompatibility complex, class I, A)
- S100A10 (S100 calcium binding protein A10)
- CATSPERB (catsper channel auxiliary subunit beta)
- IER3 (immediate early response 3)
- RRBP1 (ribosome binding protein 1)
- S100P (S100 calcium binding protein P)
- MPRIP (myosin phosphatase Rho interacting protein)
- RPS14 (ribosomal protein S14)
- ISG15 (ISG15 ubiquitin like modifier)
- RPL35 (ribosomal protein L35)
- RPL32 (ribosomal protein L32)
- RPL27A (ribosomal protein L27a)
- RPL27 (ribosomal protein L27)
